Organism: Homo sapiens
Source: Enrichr library LINCS L1000 Chem Pert
Set type: genes differentially expressed after treatment with a drug or compound
Resource: https://clue.io/

Up-regulated or higher (57):
- ABHD6 (abhydrolase domain containing 6, acylglycerol lipase)
- ACOX2 (acyl-CoA oxidase 2)
- ADORA2B (adenosine A2b receptor)
- APMAP (adipocyte plasma membrane associated protein)
- ARHGEF3 (Rho guanine nucleotide exchange factor 3)
- AZGP1 (alpha-2-glycoprotein 1, zinc-binding)
- C1R (complement C1r)
- C3 (complement C3)
- CALML5 (calmodulin like 5)
- CAV1 (caveolin 1)
- CCL2 (C-C motif chemokine ligand 2)
- CERK (ceramide kinase)
- CHI3L1 (chitinase 3 like 1)
- CHRDL1 (chordin like 1)
- CSTA (cystatin A)
- DDIT4 (DNA damage inducible transcript 4)
- DDX17 (DEAD-box helicase 17)
- DKK3 (dickkopf Wnt signaling pathway inhibitor 3)
- DPYSL2 (dihydropyrimidinase like 2)
- EPHX1 (epoxide hydrolase 1)
- FABP4 (fatty acid binding protein 4)
- FABP7 (fatty acid binding protein 7)
- FGFR2 (fibroblast growth factor receptor 2)
- FN1 (fibronectin 1)
- FYN (FYN proto-oncogene, Src family tyrosine kinase)
- GOLGA8B (golgin A8 family member B)
- GPX3 (glutathione peroxidase 3)
- HCAR3 (hydroxycarboxylic acid receptor 3)
- HOPX (HOP homeobox)
- HSPA1A (heat shock protein family A (Hsp70) member 1A)
- HTRA1 (HtrA serine peptidase 1)
- IGF1 (insulin like growth factor 1)
- KRT15 (keratin 15)
- MAFF (MAF bZIP transcription factor F)
- MAP1B (microtubule associated protein 1B)
- MARCKS (myristoylated alanine rich protein kinase C substrate)
- MFAP5 (microfibril associated protein 5)
- NR3C1 (nuclear receptor subfamily 3 group C member 1)
- PLP1 (proteolipid protein 1)
- PNMA2 (PNMA family member 2)
- PTN (pleiotrophin)
- RBP1 (retinol binding protein 1)
- RCBTB2 (RCC1 and BTB domain containing protein 2)
- RHOB (ras homolog family member B)
- SCG5 (secretogranin V)
- SELENOP (selenoprotein P)
- SERPINB2 (serpin family B member 2)
- SESN1 (sestrin 1)
- SPP1 (secreted phosphoprotein 1)
- ST6GAL1 (ST6 beta-galactoside alpha-2,6-sialyltransferase 1)
- STAB1 (stabilin 1)
- TFF3 (trefoil factor 3)
- TIPARP (TCDD inducible poly(ADP-ribose) polymerase)
- TMT1A (thiol methyltransferase 1A)
- TPST2 (tyrosylprotein sulfotransferase 2)
- VCAM1 (vascular cell adhesion molecule 1)
- ZNF395 (zinc finger protein 395)

Down-regulated or lower (15):
- ABL1 (ABL proto-oncogene 1, non-receptor tyrosine kinase)
- C6orf62 (chromosome 6 open reading frame 62)
- CHAC1 (ChaC glutathione specific gamma-glutamylcyclotransferase 1)
- EIF5A (eukaryotic translation initiation factor 5A)
- JADE2 (jade family PHD finger 2)
- LAGE3 (L antigen family member 3)
- PIK3C2B (phosphatidylinositol-4-phosphate 3-kinase catalytic subunit type 2 beta)
- PRPF4 (pre-mRNA splicing tri-snRNP complex factor PRPF4)
- RGS2 (regulator of G protein signaling 2)
- SLC27A2 (solute carrier family 27 member 2)
- SPINK1 (serine peptidase inhibitor Kazal type 1)
- TCL1A (TCL1 family AKT coactivator A)
- TMEM47 (transmembrane protein 47)
- TMPRSS2 (transmembrane serine protease 2)
- WASHC4 (WASH complex subunit 4)

Gene list: LJP006 SKBR3 3H-HG-5-88-01-10
